Set: CRCGN016_MCF10A.TP53.M_24H:B12
Species: Homo sapiens
Database: Harmonizome dataset Carcinogenome Chemical Perturbation Carcinogenicity Signatures
Description: chrysene 10.36 um perturbation at 24 h in MCF10A.TP53.M (Carcinogenome)
Set type: small molecule perturbation
Association: gene-small molecule perturbation associations by differential expression of gene following small molecule perturbation
Measurement: gene expression by L1000 assay

Increased expression (7):
IGHMBP2, INTS3, ADO, CORO1A, POLD4, AARS1, TRIM13

Decreased expression (8):
CHMP4B, PPP2R5E, DHRS7, CD58, PRPSAP1, COTL1, CANT1, CD44
